Organism: Homo sapiens
Source: Harmonizome dataset CM4AI KOLF21J CRISPRi Gene Perturbation Atlas
Set type: gene perturbation
Association: gene-gene perturbation associations by differential expression of gene A following perturbation of gene B
Measurement: gene expression by RNA-seq

Increased expression (253):
GNRH1, ALOX12, NIPSNAP3B, EFCAB8, XKR3, ZNF174, MITF, MRAP, C2CD4A, RAI2, ACOX1, MROH6, CBR3, TRIM72, VSTM2A, PIK3C2G, ADGRF3, SUN3, ITLN2, OPLAH, PNMA8B, LOC124902436, HPCA, SLC66A1, SLC36A2,
EXD1, ORM2, NME5, UCP3, OR2J3, MAGEA4, CSMD3, COL16A1, MEI1, SCNN1G, SMIM45, H4C14, SMIM43, CD160, ATXN7L2, SP140, ADGRG4, PKD1L1, SLC25A45, FYB2, GSTM2, VSTM2B, ASPG, DIRAS3, CD69,
SPMIP3, CRIP2, TMEM82, PLK3, OC90, HIPK4, LBX2, NOTCH2NLB, DENND6B, SLC28A2, LRRC10B, OR1L8, GIMAP4, SLC23A1, H3C13, UNC45B, GFI1, TNFAIP3, SLC5A11, CA7, ADAMTSL2, GADL1, TSHZ1, PHF24, ADPRH,
ODAD1, CCR9, PRRT4, PDE1B, KCNAB1, TACSTD2, GGACT, CCN3, ULBP3, PABPC1L2A, ASIC3, SFTPA2, USP6, OPRM1, VN1R2, DNAAF1, RSPH4A, PROZ, RAB36, NGEF, POU2F3, CATSPERD, CCN6, CARMIL3, UCN,
UBE2L5, RP1L1, MS4A4E, CTRL, CLEC20A, LRRTM2, GNLY, CIBAR2, ENTHD1, CCDC163, FPR3, OLAH, DAO, CCR6, CFAP99, MAP1LC3C, FOXD1, ACOT1, SLX4, PTPRR, DPF3, CYP2E1, IL17REL, EMX2, ADAM7,
FBP2, TRADD, FRAT1, CDH10, CLEC4G, CYS1, RANBP3L, SHISA8, VWA3B, LCN2, CXCR6, GFI1B, TMEM132E, GAB3, CLIC5, IGFBP7, IGFBP3, ZNF703, SEL1L2, UBQLNL, LYG1, KCNS1, LYL1, NRIP2, SH2D1A,
QRFP, MYH7B, RIBC1, RBBP8NL, LY6G6D, GPR146, GPRC6A, TM4SF19, WNT4, WNT3, LYPD5, PRSS37, DHH, GRIN3B, ZCCHC12, EMILIN3, RNF128, CATIP, EGR2, SLC31A2, KLK5, CHRNA2, PRPH2, SMPD1, NACAD,
KRTAP13-4, ZNF804B, LHB, BMP3, KCNH3, FGF3, SGCA, DDX53, SLCO1C1, ADAM20, TNS2, EBI3, LKAAEAR1, APOA1, NEUROD1, DKK2, CD101, NLRP1, MEIG1, ADGRV1, PIK3R6, ITPKA, MAEL, KCNH1, NLRP7,
HSPB9, ITIH6, RHBG, ANKRD33, ITIH2, LCT, ACTR3C, GPR50, CBFA2T3, ZNF534, EMCN, GLT6D1, DEFB134, CSPG4, SLC24A5, TSR2, SULT1A2, TMEM67, GUCY2D, MFN2, TRIM38, SBF2, LTBP3, TMEM128, NRCAM,
FUBP3, SACK1H, TSPEAR, GLUL, PLAC9, IREB2, MOB3A, APOC1, TCEAL8, SACK1G, SLC9A9, BAZ1A, INTS1, UBTD2, ZNF500, RTKN2, ATG14, PDHB, WDR76, DNAAF10, NUP54, ITGB1BP1, AHI1, ERCC6, CASP8AP2,
STK39, RPP38, MRPL41

Decreased expression (142):
ITGA4, INAFM1, TMEM144, RNFT1, TSPAN10, PIGQ, LY75, ZNF71, PGGHG, H2AC4, ST8SIA2, ZNF300, JMJD4, VAMP5, ARHGAP36, TNFAIP2, RCSD1, NOL3, ARSI, ZNF816, ZNF563, SPAG1, ATG4A, SMAD4, STOML1,
SLCO1B1, USP50, FAM194C, SLC25A20, LRRC55, CCDC62, PNPLA5, HSH2D, NBPF14, CSGALNACT1, FDXACB1, PLPP2, CPHXL2, SHISAL1, CACNG4, PRR19, RNPS1, SPINK2, JAG2, HAP1, TCP11L2, PRH1-TAS2R14, PTPRE, CFAP43, H4C9,
RALY, ZNF473, ITGB4, TGM2, MYL12B, SKP2, CNGB3, GALNT16, RBAK, CYP2C18, MXRA8, CRYBB3, STAB1, DNAH10, RABGGTA, ZSCAN12, ENTPD2, OPN1SW, TMSB15A, CD53, ATP6V1F, PTPN3, MYOZ1, MTURN, GOLGA5,
GOLGA1, ZNG1C, BCL3, CHRDL1, MBOAT7, TET2, RPS10, MTARC2, WDR89, RHPN1, FRMD3, MIDEAS, DYNC1LI2, CASP9, ZNF670, KCTD17, COX6A1, TVP23B, FNBP1, C14orf39, PRX, COX7A2, PRSS23, NR6A1, BPHL,
ATP5PD, FAT4, EBF4, CADM2, STEAP1B, SETD6, SCPEP1, GMIP, ARHGAP6, PSMD13, TMCC1, TXN2, ZMAT5, TMEM39B, SLC35A4, LRCH1, CREBZF, NABP2, NACC1, EHMT2, KRR1, ANKRD29, C1QBP, SERTAD2, ZBTB10,
MBTPS2, WDR19, NOVA2, IKBKE, TCEAL2, BCAR1, GPD1L, DDIT4, C8orf58, CROT, PGGT1B, CERT1, PACRGL, SMURF1, PHF10, CEP20, LOXL2

Set: DSG2
desmoglein 2. Desmosomes are cell-cell junctions between epithelial, myocardial, and certain other cell types. This gene product is a calcium-binding transmembrane glycoprotein component of desmosomes in vertebrate epithelial cells. Currently, three desmoglein subfamily members have been identified and all are members of the cadherin cell adhesion molecule superfamily. These desmoglein gene family members are located in a cluster on chromosome 18. This second family member is expressed in colon, colon carcinoma, and other simple and stratified epithelial-derived cell lines. Mutations in this gene have been associated with arrhythmogenic right ventricular dysplasia, familial, 10. [provided by RefSeq, Jul 2008] (NCBI Entrez Gene Database, 1829)
